Gene set: Tgif Mutant Colon Tumors GSE116578 1
Species: Mus musculus
Database: Enrichr library RNAseq Automatic GEO Signatures Mouse
Study: GSE116578
Set type: genes differentially expressed between conditions of a GEO RNA-seq study

Up-regulated or higher (250):
Abcc4, Acsbg1, Adam12, Adam8, Adamts4, Adamts7, Adcy8, Adgrg1, Adss1, Afap1l1, Ajuba, Aldh1a3, Alox12, Anxa1, Arg1, Arhgap40, Arl14, Arl4c, Armc10, Ash2l, Atp11a, Avil, Axin2, B4galnt4, Basp1,
Bmp1, Bmper, Btbd17, Casp6, Ccdc125, Cd276, Cd44, Cdc42ep1, Cemip, Cers3, Cldn4, Col18a1, Col4a1, Cp, Csf3r, Csnk1e, Csrnp2, Cstdc4, Cxcl14, Cxcr2, Dkk2, Dlg5, Dusp4, Dyrk3, Efna4,
Eftud2, Elp2, Ets2, Evl, Evx1, Exosc9, Fam3c, Fam89a, Fbf1, Fermt1, Fgfrl1, Fmnl2, Fmnl3, Focad, Foxq1, Fscn1, Gata5, Gm11668, Gm8113, Gpc1, Gpc2, Gprin2, Grhl1, Grhl3, Gsta4,
Gusb, H6pd, Hdc, Hes6, Hmga1, Hmgb3, Hmgn1, Hmox1, Homer3, Hoxa9, Hp, Hsd3b7, Htra1, Hunk, Ibsp, Idh1, Ier3, Ier5l, Ifitm1, Igfbp4, Igfbp7, Il1rl1, Il23a, Il4ra, Inhba,
Inhbb, Ip6k2, Itgam, Jaml, Jun, Elk3, Kif26b, Klc3, Krt7, Lama1, Lama3, Lamc2, Lemd1, Limch1, Llgl1, Loxl2, Lrp12, Lrrc8b, Lyz1, Map4k4, Marcksl1, Lpcat4, Mdfi, Mex3a, Mex3d,
Mims2, Mmp14, Mmp20, Mmp9, Mpzl1, Mrgpra2b, Mtap, Mybbp1a, Mycl, Myl7, N4bp3, Nav2, Ncmap, Nectin4, Nfe2l3, Notum, Nrep, Ntf5, Nuak1, Pacsin3, Patz1, Pdgfb, Pdgfrb, Pdzk1, Pes1,
Phlda1, Phldb2, Pim1, Pip5k1c, Plaur, Pld2, Plk2, Plscr3, Plxnb1, Pmepa1, Ppbp, Ppl, Prep, Prex1, Prkg2, Prmt2ip, Prok2, Prox1, Prr18, Prss22, Ptk7, R3hdml, Rab44, Rbms1, Rbp1,
Rcor2, Rdh10, Rgs12, Rnf43, Rtkn, Rtn4, Runx1, S100a11, S100a8, S100a9, Samd5, Scube1, Selenon, Sema3f, Sema4c, Sema7a, Sh3pxd2b, Slc16a3, Slc30a2, Slc44a2, Slc4a11, Slc9a4, Smarca4, Smarcc1, Smoc1,
Smox, Sorcs2, Sox21, Sox4, Spats2, Spock2, Spon1, Srpx2, Steap4, Stfa2l1, Stra6, Strip1, Stx1a, Stxbp1, Sulf2, Susd1, Tacstd2, Tbx3, Tcf3, Tcf7, Tead2, Tenm4, Tgif1, Tgif2, Thbs2,
Thsd1, Tiam1, Tmem132a, Tnfaip8l1, Tnfrsf11b, Tnfrsf12a, Tnfrsf23, Tpbg, Trem1, Trem3, Trim29, Trmt6, Tspan12, Ttc9, Tubb2b, Tubb5, Ube2i, Usp22, Vangl2, Vash2, Vmp1, Wdr6, Wif1, Zfand5, Zfta

Down-regulated or lower (250):
Acsm3, Acta2, Actg2, Adam33, Adamts8, Adcy5, Adcyap1r1, Adrb3, Akap6, Akr1b7, Ank1, Ano2, Anxa13, Apbb1, Arl4d, Art3, Asb2, Astn1, Atp2b4, Bfar, Brinp2, Ca4, Cacnb2, Calb2, Casp1,
Cbr1, Cdh19, Celf3, Chd5, Chrdl1, Chrm2, Chrna3, Ckm, Clic5, Clybl, Cnn1, Cnst, Col4a5, Col4a6, Col8a2, Cox7a1, Cpe, Cpne4, Crtac1, Cs, Csrp1, Ctss, Cttnbp2, Cyfip2, Cyp2c23,
Cyp2d22, Cyp4f16, Dbh, Des, Dio1, Disp2, Dlg2, Dpysl5, Eci3, Eef1a2, Elavl4, Esrrg, Etv1, Fbxl16, Fbxl22, Fibcd1, Fibin, Flnc, Foxp2, Galm, Gfra4, Ggh, Gm11627, Gm12551, Gm4956,
Gm6969, Gng4, Gpr149, Gpr37l1, Gprasp2, Grem2, Gria1, Grik3, Gstm1, Gstm3, Gstt1, Ngb, H2-Q1, Hand1, Hand2, Hhatl, Hmcn2, Hs3st2, Hspb6, Hspb7, Htr3a, Id4, Igfbp2, Il22ra2, Insl5,
Irag1, Jph2, Kcna6, Kcnb1, Kcnf1, Kcng1, Kcng4, Kcnip4, Kcnk3, Kcnq2, Kcnq3, Kif5a, Klb, Klk1, Lims2, Lmod1, Lonrf2, Lrrc3, Lrrn4cl, Fez1, Maoa, Map2k6, Mavs, Me2, Meis1,
Mical2, Minar2, Mmd2, Mmp17, Mustn1, Myh11, Myh2, Myl9, Mylk, Myom1, Naaladl1, Nacad, Nap1l5, Napb, Ndn, Ndrg3, Ndrg4, Nefl, Negr1, Nell2, Nkd2, Nlrp6, Nmu, Nos1, Npbwr1,
Nr1d1, Nrsn2, Nrxn2, Nsg2, Nt5c3, Ntsr1, Nudt19, Nxpe2, Optc, Otc, Oxct1, Pcp4l1, Pcsk2, Pdlim3, Peli1, Pfkfb4, Phlpp2, Phox2b, Plekha8, Plin4, Pln, Pnck, Pnma8a, Pnpo, Popdc1,
Popdc2, Ppp1r12b, Ppp1r1a, Ppp2r2c, Prkcb, Prkce, Prph, Prss53, Psd, Pygm, Qpct, Rab3c, Radx, Rbpms2, Retnla, Retsat, Ric3, Rims1, Rit2, Rps3a2, Rps3a3, Ryr2, Ryr3, Samhd1, Scg2,
Scg3, Scg5, Scgn, Scin, Sectm1b, Shisal1, Slc10a4, Slc20a1, Slc24a3, Slc2a4, Slc37a2, Slc5a3, Slc7a14, Smim1, Smtn, Snap25, Snap91, Sntg2, Speg, Sspn, St3gal6, St6galnac4, Stk10, Stk17b, Stmn2,
Stum, Styk1, Sult1a1, Syndig1, Synm, Synpo2, Syp, Syt2, Syt4, Tacr2, Tagln, Tmem179, Tmem252, Tmprss5, Tnr, Tpm2, Tppp, Trim56, Trpm6, Uchl1, Vat1l, Wfdc1, Wscd2, Zcchc18, Zfhx4
